Organism: Mus musculus
Source: Enrichr library RNA-Seq Disease Gene and Drug Signatures from GEO
Set type: genes differentially expressed between conditions of a GEO RNA-seq study
Resource: http://www.ncbi.nlm.nih.gov/geo/

Up-regulated or higher (498):
Ank, Klf3, Psmb4, Castor2, Tgm2, Cyb5b, Fkbp8, Dnaja2, Zfyve26, Dcp2, Sptbn1, Slc6a6, Cldn12, Hspg2, Mov10, Cd164, Igf2bp2, Limk2, Gatad1, Hspa4l, Fem1b, Mat2a, Ftl1, Prkar1a, Cadm1,
Dnajc5, Ehd2, Cdhr5, Actn1, Bmf, Ddb1, Cemip2, Cndp2, Selp, Puf60, Ctnnb1, St13, G3bp2, Hsp90ab1, Klhl13, Mbtps1, Ifi30, mt-Atp6, Sqstm1, Ca8, Bpnt2, Rpl17-ps9, Stxbp2, Tmem176b, Slfn2,
Ccn2, Tm9sf4, Dstn, Atp6v1b2, Gm28635, Clstn1, Tfrc, Rnf128, Atp1a1, Lpgat1, Galnt7, Myo1d, Prdx1, Cxadr, Clic4, Nol4l, Stk4, Cltc, B2m, Gapdh, Fam91a1, Tm4sf1, Bak1, Ppp2r5d, Soat1,
Setd5, Pik3cb, Prpf8, Abca1, Zwint, Myo15b, Acsl3, Caprin1, Rpn2, Cbx5, Twsg1, Ddx39a, Fat1, Grina, Lamc1, Gm15459, Calu, Ankfy1, Brwd3, Tnrc6b, Cpd, Gba1, Atp6v0d1, Itm2b, Serpinb9b,
Uap1l1, Rad23b, Nup188, Impact, Ndst1, Fth1, Bzw1, Snx27, Casp3, Tmem87b, Pkp4, Pxdn, Cav2, Mcm3, Ccnd3, Flnc, Ptgs2, Vcp, Uhmk1, Nid1, Selenop, Degs1, Ugdh, Usp9x, Parm1,
Ptprj, Kat2b, Mgat3, Flna, Hcfc1, Trpc4ap, Pcbp2, Msmo1, Cdh17, Pdia3, Dab2, Rbbp7, Tmsb10, Krit1, Rmnd5a, Tns3, Ncoa3, Serpinh1, Ctsa, Atp11a, Gm15427, Son, Abcc4, Igf2r, Slc26a2,
Dnmt3a, Rbp4, Sod1, Ap1b1, Itm2c, Smcr8, Glg1, Stxbp1, Maged1, Ubc, Uggt1, Asah1, Arl6ip1, Lamb2, Ppp6c, F3, Elf4, Cds2, Klhdc3, Tor1aip2, Arfgef1, Nfat5, Wfs1, Rpl18a, Sec62,
Ube2h, Col5a1, Piezo1, Ppp2cb, Stom, Rack1, Celf1, Rps3a2, Hdlbp, Rhpn2, Yme1l1, Cdk6, Fkbp1a, mt-Nd1, Nptn, Calr, Mcm2, Plcl2, Trpm6, Actb, Clcn5, Plin3, Cox4i1, Polr2a, B4galt5,
Pfkm, Mcm4, Birc6, Arap3, Mapre1, Pgap1, Tnks, Ano6, Hif1an, Copg1, Itgav, Aldh1a1, Kctd20, Mcm5, Psma6, Lgals9, Nr6a1, F11r, Glyr1, Pear1, Sel1l3, Pcna, Ccna2, Prpf6, Afp,
Akr1a1, Tmem59, Myh9, Cbx6, Capza1, Igf2bp1, Tuba1a, Asxl1, Cst3, Ube2z, Heg1, App, Zfp704, Psmc2, Zmynd8, Myl6, Ddx5, Ptbp3, Ece1, Pcyt1a, Timp3, H3f3b, Tcf25, Lrp6, Cct5,
Vamp3, Gm10259, Gm7964, Rab7, Rnf213, Lgr4, Mknk2, Slc7a6, Cdc25b, Lgals2, Frrs1, Cyp51, Cct7, Plxna1, Cubn, Sptan1, Cap1, Sparc, Epha4, Acox1, mt-Co2, Plat, Serinc3, Prkci, Slc44a1,
Itgb1, Actg1, Nes, Mcl1, Arhgap1, Hnf4a, Adam10, Ubb, Arl5b, Hipk3, Cnot1, M6pr, Rbbp4, Pi4ka, Slc12a6, Zfp568, Rab14, Col4a2, Tmem106b, Calm2, Arhgef5, Ankrd52, Arf3, Ago2, Mpp1,
Plagl2, Gnas, Arl2bp, Ccn1, Purb, Odc1, Lipa, Morf4l1, P4hb, Gm28661, Slc25a4, Hdac1, Gm12715, Mcm6, Lamp2, Sh3d19, Sat1, Dennd1b, Erlin2, Twf1, Jak1, Rpn1, Fndc3b, Ap2b1, Ak3,
Neto2, Myo1c, Baz2a, Ldlr, Grn, Gm6485, Cnot6, Ubap2l, Ddx19a, Oxr1, Thbs1, Oxct1, Lamb1, Acly, Lars2, Myo7b, Dusp6, Aco2, Necap1, Ganab, Smu1, Lgals4, Tmem164, Ap1g1, Anapc1,
Tnrc6a, Pcbp1, Ddx3x, Itprid2, Ubr3, Atp6v1a, Appbp2, Tgfbr3, Gng12, Mink1, Sprr1a, Scpep1, GM20388, Ctsd, Gdi1, Pdlim5, Tubb4b, Apob, Pnpla6, Cdc73, Ddost, Cldn2, Dazap2, Lama5, Vnn1,
Myo6, Cald1, Slc38a6, Man2b1, Uba1, Myrf, Srpra, Idh3b, Vps35, Rbpms, Psmb7, Hnrnpa3, Aplp2, mt-Nd5, Mfsd1, Anxa11, Malrd1, Fmnl3, Rfwd3, Lamp1, Tpp1, Wdr1, Nrbp1, Ywhab, Gsr,
Tpd52, Hspa14, Palld, Tpcn1, Adam9, Cul7, Nup50, Gpd2, Atxn1l, Ptprf, AC149090, Gm28437, Ptpra, Hsph1, Capn2, Sf3b3, Hnrnph1, Uba52, Eif4g1, Agps, H3f3a, Ermp1, Nono, Eif3c, Pygb,
Setd7, Wls, Ankib1, Sema3e, Tmem123, Ly6e, Atp7a, Abcb1a, Maoa, Cd2ap, Fkbp4, Tgfbr1, Dync1h1, Capg, Copa, Scrn1, Chka, Tmbim6, Tax1bp1, Col4a1, Lrp2, Ncapd2, Ubr4, Sri, Ugt2b34,
Ptgfrn, Plin2, Ddx17, Slc40a1, Gxylt1, Mlec, Gfpt1, Gpd1l, Apoc2, Hspa5, Lin7c, Colgalt1, Hbp1, Glul, Srebf2, Hmgcs1, Hspa8, Huwe1, Sdcbp, Mtch2, Get3, Rbms1, Gm15501, Ncoa4-ps, Snrnp200,
Ppp2r1a, Atp5f1b, Gm29216, Psap, Sf3b1, Suv39h1, Dhx9, Hsp90aa1, Pmpca, Pam, Tgoln1, Dnaja1, Ywhaz, mt-Nd4, Psmd2, Dst, Arfgef2, Nup160, Insig1, Abcc5, Aco1, Ndufa9, Kpna2

Down-regulated or lower (496):
Scarb2, Eef1d, Tpm1, Niban2, Gm42674, Rps13, Rps24, Lmna, Dbn1, Nphs1, Prelid1, Rpl18, Sgms2, Mdh2, Rpl3, Rpl31, Rpl41, Wsb2, Aqp1, Gm10163, Rhoa, Dpy19l1, Cux1, Set, Slc44a2,
Irak1, Nars1, Npm1, Itgb4, Cavin1, Naca, Mrps17, Mthfd2, Tmed2, Krt19, Col18a1, Sema3c, Nucleolin, Rpl8, Ube2i, Plod2, Rac1, Top2a, Tnfrsf22, Rps2, Egln1, Krt7, Cox5a, Bnip3, Rpl35a,
Trrap, Aff4, Vim, Cox7a2l, Ahnak, Ep400, Rplp0-ps1, Cd44, Fads1, Emp2, Mif, Anxa2, Pabpc1, Rpl6, Eif2s2, Scd2, Rpl14-ps1, Ccnd2, Myc, Rpl27, Itpr3, Gm4202, Ndrg1, Pck2, Aldoa,
Ipo5, Igfbp3, Sar1a, Lrrk1, Hnrnpa1, Tns1, Usp14, Hnrnpk, Mgat4b, Tmsb4x, Rps11, Ctbp1, Pdk1, Hint1, Slc25a5, Mars1, Rps25, Rtn4, Eef2, Gja1, Nap1l1, Rplp1, Iqgap1, Rpl5, Eef1b2,
Emp1, Foxk2, Eef1g, Rpl13a, Rbpj, S100a6, Ascc3, Ybx3, Rarg, Btf3, Mxi1, Gpx4, Ccnd1, Ddx21, Antxr2, Prdx6, Gcn1, Gm9625, Ly6c1, Pcolce, Ptgr3, Fbln2, Atp5mc3, Krt8, Top2b,
Ipo7, Gm10275, Nme1, Lmo7, Ide, Ano1, Gm13461, Rplp2, Cox8a, Zdhhc3, Ptpn11, Ywhag, Gm7536, Ptk7, Spire1, Rpl38, Gtf3a, Rpl14, Rpl27a, Pdap1, Hcfc1r1, Npnt, Fmnl1, Gm6136, Eif1,
Cox7b, Slc39a10, Xpot, Clu, Pgk1, Ppp1ca, Ppia, Rplp0, Lhfpl4, Pak1, Rcc2, Asns, Tsc22d1, Slc12a2, Psph, Nsun2, Mtap, Acsl5, AIM1, Lad1, Galnt1, Scd1, Rbm3, Gpi1, Tpi1,
Itpripl2, Ube2m, Mast4, Gpc1, Rps3a3, Rpl7, Gm4204, Rpl26, Rpl23, Cttn, Serpinb6a, Hmgb1, Gm8730, S100a4, Zfp36l2, Steap2, Arl4c, Ran, Sbno1, Epha2, Timp2, Limd2, Fam107b, Map4, Pebp1,
Rpsa-ps10, Ube2d2a, Gm4366, Mims1, Lgals1, Pitpnb, Slk, Ltbp1, Prkg2, Rpl35rt, Pomp, Pds5a, mt-Co3, Ackr3, Rai14, Bhlhb9, Adgrl3, Add2, Smim14, Vcam1, Nrn1, Hspa4, Rps14, Smurf1, Tecpr1,
Gna12, Psat1, Vegfa, Rpl9-ps7, Bcat1, Wnt7b, Bhlhe40, Cav1, Rpl30, Eif5a, Rpl36a, Rpl29, Ak5, Rps16, Rps23-ps1, Eno1b, Rasal2, Gm15500, Amotl1, Mprip, Usp22, Ogt, Fgfr1, Epn2, Hmga1b,
Hspd1, Flnb, Pabpc4, Areg, Lgr6, Hmga2, Atf4, Rps26, 2900026A02Rik, BC005537, Tnfaip2, Ier3, Atp6-ps, Rnf187, Nopchap1, Cct2, Dock1, Mybbp1a, Eif1ax, Eif1a, Itga3, Adgrl2, Col6a1, Aldh18a1, Pls3, Rps17,
G6pdx, Cdk2ap1, Wdr77, Etv5, Aldh2, Axl, Rpl10a, Rpl10a-ps1, Rps3a1, Arpc1b, Map1b, Fn1, Elovl6, Vars1, Rpl4, Rpl37, Cgnl1, Abcb1b, Cdcp1, Cers2, Eif4b, Rpl23a-ps3, Rpl23a, Abca2, Lars1, Ankrd28, Rps27a,
Dusp4, Cars1, Syncrip, Pitrm1, Arhgef2, Il4ra, Rps12-ps3, Srrm2, Cdkn2b, Tns4, Aldh3a1, Rps8, Shmt2, S100a10, Cldn6, Hmga1, Anapc5, Nme2, Atxn2, Spp1, Sars1, Tars1, Lrrc8c, Rps5, Rps20,
Cdk4, Rps10, Ndfip1, Jcad, Plce1, Bsg, Rps12-ps4, Sorcs2, Rpl34, Rab34, Ankrd50, Col6a2, Myo10, Als2cl, Phgdh, Eif3a, Ctsz, Rpl30-ps8, Myof, Tead2, Rpl22, S100a16, Xrcc5, Sorbs2, Lamc2,
Rps3, Hbegf, Zfp664, Rpl10, Eprs1, Far1, C1qbp, Peak1, mt-Nd2, Klhl1, Mrc1, Trib3, Msln, Slc7a11, Iars1, Fscn1, Kpnb1, Polr1d, Csnk1a1, Grsf1, Ptp4a2, Lrrfip1, Gm10052, Cdh1, Snf8,
Hif1a, Gnb2, Slc3a2, Gm13456, Podxl, Ppp1r14b, Tcp1, Rps28, Camk2d, Tmem72, Rpl37a, Rpl9, Tpt1, Rpl28, Pmepa1, Elk3, Anxa3, Lrrk2, Tspan3, Atl3, Tpm3, Eif3b, Slc29a1, Rpl21, Rps9,
Rin1, Acan, Rpl19, Pkm, Impdh2, Slc7a5, Eef1a1, Rps15, Tubb5, Mthfd1l, Lsm6, Itga6, Rps27, Eif4g2, Rnf10, Sh3pxd2a, Rpl24, Prdx2, Pum3, Baiap2l1, Ncs1, Cfl1, Ldha, Gm9800, Rpl15,
Fam162a, Pgam1, Apbb2, Eya2, Srp72, P4ha1, Myh10, Tomm7, Kntc1, Rpl3-ps1, Ube3c, Lrp1, mt-Cytb, Cox7a2, Ccni, Ptma, Fau, Pus7, Prkca, Zfas1, Hspa9, Ctsc, Pkp1, Anxa8, Tbl1x,
Rpl22l1, mt-Co1, Ern1, Klf6, Cct4, Vldlr, Rps23, Gm12191, Rps2-ps10, Rpsa, Rpl32, Prdx3, Zmynd11, Rps19, Phf10, Gm9794, Rpl35, Gtf2i, Cdv3, Rpl17, Rps18, Plec, Unc13d, Psma4, Slc30a9,
Vmp1, Cad, Rps6-ps4, Ptpn13, Msn, Net1, Rps15a, Atp5mf, Rpl39, Sh3glb1, Rps21, Alg10, Hnrnpab, F2r, Cd109, Rps7-ps3, Gm5641, Pfkl

Gene list: Dicer1 Non-small cell lung cancer cells Knockout GSE57043
Study: GSE57043
